Organism: Homo sapiens
Source: Enrichr library LINCS L1000 Chem Pert
Set type: genes differentially expressed after treatment with a drug or compound
Resource: https://clue.io/

Up-regulated or higher (142):
- GOLGA8A (golgin A8 family member A)
- ATP9A (ATPase phospholipid transporting 9A)
- TXNIP (thioredoxin interacting protein)
- NPDC1 (neural proliferation, differentiation and control 1)
- PDZD2 (PDZ domain containing 2)
- LGR4 (leucine rich repeat containing G protein-coupled receptor 4)
- NOP53 (NOP53 ribosome biogenesis factor)
- FNDC3B (fibronectin type III domain containing 3B)
- PDGFD (platelet derived growth factor D)
- MPPED2 (metallophosphoesterase domain containing 2)
- RBM5 (RNA binding motif protein 5)
- TNFSF10 (TNF superfamily member 10)
- PDLIM5 (PDZ and LIM domain 5)
- LDOC1 (LDOC1 regulator of NFKB signaling)
- DLK1 (delta like non-canonical Notch ligand 1)
- MAFF (MAF bZIP transcription factor F)
- TIMP3 (TIMP metallopeptidase inhibitor 3)
- PTGS2 (prostaglandin-endoperoxide synthase 2)
- EGR3 (early growth response 3)
- SLC75A1 (solute carrier family 75 member 1)
- RNASET2 (ribonuclease T2)
- NUMA1 (nuclear mitotic apparatus protein 1)
- BPTF (bromodomain PHD finger transcription factor)
- MLPH (melanophilin)
- KAT6B (lysine acetyltransferase 6B)
- CST1 (cystatin SN)
- CAMLG (calcium modulating ligand)
- IGBP1 (immunoglobulin binding protein 1)
- LAMB2 (laminin subunit beta 2)
- ZSCAN18 (zinc finger and SCAN domain containing 18)
- ARID5B (AT-rich interaction domain 5B)
- H2BC8 (H2B clustered histone 8)
- ALCAM (activated leukocyte cell adhesion molecule)
- EIF4B (eukaryotic translation initiation factor 4B)
- SPATA20 (spermatogenesis associated 20)
- IFI6 (interferon alpha inducible protein 6)
- SMYD2 (SET and MYND domain containing 2)
- HERC6 (HECT and RLD domain containing E3 ubiquitin protein ligase family member 6)
- CEBPD (CCAAT enhancer binding protein delta)
- BASP1 (brain abundant membrane attached signal protein 1)
- OGT (O-linked N-acetylglucosamine (GlcNAc) transferase)
- PRKCSH (PRKCSH beta subunit of glucosidase II)
- MAST4 (microtubule associated serine/threonine kinase family member 4)
- IGFBP3 (insulin like growth factor binding protein 3)
- SEMA4C (semaphorin 4C)
- CST3 (cystatin C)
- RPL36 (ribosomal protein L36)
- PON2 (paraoxonase 2)
- SLC25A6 (solute carrier family 25 member 6)
- PKD1P1 (polycystin 1, transient receptor potential channel interacting pseudogene 1)
- MARCKS (myristoylated alanine rich protein kinase C substrate)
- PLEKHA5 (pleckstrin homology domain containing A5)
- CELF2 (CUGBP Elav-like family member 2)
- MATN2 (matrilin 2)
- LAMA3 (laminin subunit alpha 3)
- SFRP4 (secreted frizzled related protein 4)
- ID4 (inhibitor of DNA binding 4)
- ATMIN (ATM interactor)
- KLK11 (kallikrein related peptidase 11)
- IGF1R (insulin like growth factor 1 receptor)
- LOC100506168
- TPP1 (tripeptidyl peptidase 1)
- QARS
- TM4SF1 (transmembrane 4 L six family member 1)
- KLK10 (kallikrein related peptidase 10)
- IFITM1 (interferon induced transmembrane protein 1)
- F3 (coagulation factor III, tissue factor)
- PTN (pleiotrophin)
- CDK19 (cyclin dependent kinase 19)
- GOLGA8B (golgin A8 family member B)
- PTGIS (prostaglandin I2 synthase)
- PTPRO (protein tyrosine phosphatase receptor type O)
- TARBP1 (tRNA guanosine 2 -O-methyltransferase TARBP1)
- INSR (insulin receptor)
- CD55 (CD55 molecule (Cromer blood group))
- CHI3L1 (chitinase 3 like 1)
- NPEPL1 (aminopeptidase like 1)
- RPL31 (ribosomal protein L31)
- FXR1 (FMR1 autosomal homolog 1)
- KCNN2 (potassium calcium-activated channel subfamily N member 2)
- GAB2 (GRB2 associated binding protein 2)
- WSB1 (WD repeat and SOCS box containing 1)
- GOLGB1 (golgin B1)
- H1-2 (H1.2 linker histone, cluster member)
- HSD17B11 (hydroxysteroid 17-beta dehydrogenase 11)
- CDIPT (CDP-diacylglycerol--inositol 3-phosphatidyltransferase)
- EPHX1 (epoxide hydrolase 1)
- IL1R1 (interleukin 1 receptor type 1)
- MZF1 (myeloid zinc finger 1)
- GJA1 (gap junction protein alpha 1)
- LGALS8 (galectin 8)
- IRS1 (insulin receptor substrate 1)
- H2BC21 (H2B clustered histone 21)
- ZMIZ1 (zinc finger MIZ-type containing 1)
- SEMA3B (semaphorin 3B)
- ERBB2 (erb-b2 receptor tyrosine kinase 2)
- IRS2 (insulin receptor substrate 2)
- CDKN1B (cyclin dependent kinase inhibitor 1B)
- KIZ (kizuna centrosomal protein)
- CSNK2A2 (casein kinase 2 alpha 2)
- LAMC1 (laminin subunit gamma 1)
- TENT5A (terminal nucleotidyltransferase 5A)
- CIRBP (cold inducible RNA binding protein)
- KDM5B (lysine demethylase 5B)
- JAG1 (jagged canonical Notch ligand 1)
- SAT1 (spermidine/spermine N1-acetyltransferase 1)
- H2BC5 (H2B clustered histone 5)
- TNFRSF21 (TNF receptor superfamily member 21)
- SORL1 (sortilin related receptor 1)
- IDS (iduronate 2-sulfatase)
- MNT (MAX network transcriptional repressor)
- LOC100505650
- TLE1 (TLE family member 1, transcriptional corepressor)
- OBSL1 (obscurin like cytoskeletal adaptor 1)
- STON1 (stonin 1)
- EGR1 (early growth response 1)
- PAWR (pro-apoptotic WT1 regulator)
- ZNF91 (zinc finger protein 91)
- PBX1 (PBX homeobox 1)
- KIF13B (kinesin family member 13B)
- MTA1 (metastasis associated 1)
- VPS51 (VPS51 subunit of GARP complex)
- ARID4B (AT-rich interaction domain 4B)
- H2AC6 (H2A clustered histone 6)
- DUSP4 (dual specificity phosphatase 4)
- SPDEF (SAM pointed domain containing ETS transcription factor)
- PLXNA1 (plexin A1)
- HBP1 (HMG-box transcription factor 1)
- SELENOP (selenoprotein P)
- SLC35E2B (solute carrier family 35 member E2B)
- PTEN (phosphatase and tensin homolog)
- CAPRIN2 (caprin family member 2)
- TUSC3 (tumor suppressor candidate 3)
- GLG1 (golgi glycoprotein 1)
- TRIB2 (tribbles pseudokinase 2)
- ZFP36L2 (ZFP36 like 2 zinc finger CCCH-type)
- TFPI2 (tissue factor pathway inhibitor 2)
- PLCB1 (phospholipase C beta 1)
- S100A12 (S100 calcium binding protein A12)
- ECHDC2 (enoyl-CoA hydratase domain containing 2)
- IMPDH2 (inosine monophosphate dehydrogenase 2)
- ENPP2 (ectonucleotide pyrophosphatase/phosphodiesterase 2)

Down-regulated or lower (121):
- ACAT2 (acetyl-CoA acetyltransferase 2)
- ACOT7 (acyl-CoA thioesterase 7)
- AKR1B10 (aldo-keto reductase family 1 member B10)
- ANXA6 (annexin A6)
- APOBEC3B (apolipoprotein B mRNA editing enzyme catalytic subunit 3B)
- ASF1B (anti-silencing function 1B histone chaperone)
- ASNS (asparagine synthetase (glutamine-hydrolyzing))
- ATAD2 (ATPase family AAA domain containing 2)
- ATF3 (activating transcription factor 3)
- BIRC5 (baculoviral IAP repeat containing 5)
- BRCA1 (BRCA1 DNA repair associated)
- CCNA2 (cyclin A2)
- CCNE2 (cyclin E2)
- CDC25A (cell division cycle 25A)
- CDC45 (cell division cycle 45)
- CDC6 (cell division cycle 6)
- CDK1 (cyclin dependent kinase 1)
- CDK2 (cyclin dependent kinase 2)
- CENPU (centromere protein U)
- CHEK2 (checkpoint kinase 2)
- CKS1B (CDC28 protein kinase regulatory subunit 1B)
- CKS2 (CDC28 protein kinase regulatory subunit 2)
- CLIC4 (CLIC family member 4)
- CSTA (cystatin A)
- CYB5A (cytochrome b5 type A)
- DBI (diazepam binding inhibitor, acyl-CoA binding protein)
- DCK (deoxycytidine kinase)
- DCTPP1 (dCTP pyrophosphatase 1)
- DDIT4 (DNA damage inducible transcript 4)
- DIO1 (iodothyronine deiodinase 1)
- DTL (denticleless E3 ubiquitin protein ligase adapter)
- DUSP14 (dual specificity phosphatase 14)
- DUT (deoxyuridine triphosphatase)
- EBP (EBP cholestenol delta-isomerase)
- EIF4EBP1 (eukaryotic translation initiation factor 4E binding protein 1)
- ELOVL6 (ELOVL fatty acid elongase 6)
- ENO1 (enolase 1)
- EXO1 (exonuclease 1)
- EZH2 (enhancer of zeste 2 polycomb repressive complex 2 subunit)
- FADS2 (fatty acid desaturase 2)
- FANCI (FA complementation group I)
- FEN1 (flap structure-specific endonuclease 1)
- G3BP1 (G3BP stress granule assembly factor 1)
- GINS1 (GINS complex subunit 1)
- GINS2 (GINS complex subunit 2)
- H2AX (H2A.X variant histone)
- H4C3 (H4 clustered histone 3)
- HMGB1 (high mobility group box 1)
- HOXC10 (homeobox C10)
- IDI1 (isopentenyl-diphosphate delta isomerase 1)
- IL7R (interleukin 7 receptor)
- ITGAE (integrin subunit alpha E)
- LIG1 (DNA ligase 1)
- LMNB1 (lamin B1)
- LMO4 (LIM domain only 4)
- LSM4 (LSM4 homolog, U6 small nuclear RNA and mRNA degradation associated)
- MAD2L1 (mitotic arrest deficient 2 like 1)
- MAL (mal, T cell differentiation protein (MAL blood group))
- MARS1 (methionyl-tRNA synthetase 1)
- MCM10 (minichromosome maintenance 10 replication initiation factor)
- MCM2 (minichromosome maintenance complex component 2)
- MCM3 (minichromosome maintenance complex component 3)
- MCM4 (minichromosome maintenance complex component 4)
- MCM5 (minichromosome maintenance complex component 5)
- MCM6 (minichromosome maintenance complex component 6)
- MELK (maternal embryonic leucine zipper kinase)
- MICB (MHC class I polypeptide-related sequence B)
- MREG (melanoregulin)
- MTHFD2 (methylenetetrahydrofolate dehydrogenase (NADP+ dependent) 2, methenyltetrahydrofolate cyclohydrolase)
- MYBL2 (MYB proto-oncogene like 2)
- MYCBP (MYC binding protein)
- NEMP1 (nuclear envelope integral membrane protein 1)
- NR3C1 (nuclear receptor subfamily 3 group C member 1)
- NTRK2 (neurotrophic receptor tyrosine kinase 2)
- NUP93 (nucleoporin 93)
- NUSAP1 (nucleolar and spindle associated protein 1)
- ORC6 (origin recognition complex subunit 6)
- PARP2 (poly(ADP-ribose) polymerase 2)
- PBK (PDZ binding kinase)
- PCK2 (phosphoenolpyruvate carboxykinase 2, mitochondrial)
- PCLAF (PCNA clamp associated factor)
- PCNA (proliferating cell nuclear antigen)
- PHGDH (phosphoglycerate dehydrogenase)
- PHLDA2 (pleckstrin homology like domain family A member 2)
- PHTF2 (putative homeodomain transcription factor 2)
- PIK3R3 (phosphoinositide-3-kinase regulatory subunit 3)
- PIP (prolactin induced protein)
- PKIA (cAMP-dependent protein kinase inhibitor alpha)
- PMAIP1 (phorbol-12-myristate-13-acetate-induced protein 1)
- PNP (purine nucleoside phosphorylase)
- POLA2 (DNA polymerase alpha 2, accessory subunit)
- POLE3 (DNA polymerase epsilon 3, accessory subunit)
- POLR3K (RNA polymerase III subunit K)
- PSAT1 (phosphoserine aminotransferase 1)
- PSPH (phosphoserine phosphatase)
- RAD51 (RAD51 recombinase)
- RAD51C (RAD51 paralog C)
- RFC3 (replication factor C subunit 3)
- RFC4 (replication factor C subunit 4)
- RFX5 (regulatory factor X5)
- RMI1 (RecQ mediated genome instability 1)
- RNASEH2A (ribonuclease H2 subunit A)
- RRM2 (ribonucleotide reductase regulatory subunit M2)
- SHCBP1 (SHC binding and spindle associated 1)
- SHMT1 (serine hydroxymethyltransferase 1)
- SLC2A5 (solute carrier family 2 member 5)
- SPINK1 (serine peptidase inhibitor Kazal type 1)
- STC2 (stanniocalcin 2)
- STMN1 (stathmin 1)
- TFRC (transferrin receptor)
- TIGAR (TP53 induced glycolysis regulatory phosphatase)
- TIMELESS (timeless circadian regulator)
- TK1 (thymidine kinase 1)
- TMEM97 (transmembrane protein 97)
- TMPO (thymopoietin)
- TRIP13 (thyroid hormone receptor interactor 13)
- TUBG1 (tubulin gamma 1)
- TYMS (thymidylate synthetase)
- UCHL1 (ubiquitin C-terminal hydrolase L1)
- ZWILCH (zwilch kinetochore protein)
- ZWINT (ZW10 interacting kinetochore protein)

Set: LJP006 LNCAP 24H-AZD-8055-0.37
